Organism: Homo sapiens
Source: Harmonizome dataset CMAP Signatures of Differentially Expressed Genes for Small Molecules
Set type: small molecule perturbation
Association: gene-small molecule associations by differential expression of gene following small molecule perturbation
Measurement: gene expression by microarray

Increased expression (99):
CBR3, SMURF1, SERGEF, CAMK1, KCNJ5, S100A4, CLEC2B, AGMAT, DOK4, OPLAH, TTC39A, ZNF771, EPB41L1, RAB11B, KANSL1L, GJB3, EDN1, RGS14, SGSM3, VDR, ECE1, KCNMA1, COL1A1, OR1G1, CBFA2T2,
LTBP4, GRIN1, STAB2, KLHL22, TMEM212, ODAD2, OGFR, SPINK1, EPHA1, DST, MARK4, OLFML2A, PPP1R9A, AMH, BEGAIN, ACP3, SLC6A6, CXCR6, RBP4, GPR153, S100A8, IL1RAPL2, TPMT, NEK1, CFAP410,
RRBP1, DSC3, ATPAF2, RASGRP2, OSBP2, FOXP3, SLC6A8, GRM6, CAPN9, FBXL7, ZNF419, KRT83, TNFRSF25, NCOA2, ARTN, S100A7, TRPV6, FXYD2, VIPR1, CUL7, CYP1A2, IPO8, RREB1, KIR2DS1, ZNF675,
TRIM21, PALM, HOXA7, KAT8, VAMP5, MST1R, DUS2, FLJ21369, CYP4F12, CLDN1, LSS, TM4SF4, CHRNB2, NAA80, PGAP4, KCNH6, RPL13P5, NOL12, MYL11, RELB, PLTP, LPCAT3, FBXW7, ACSF2

Decreased expression (97):
ABLIM3, ACTR3B, ACTR8, ADM, AIDA, ALDH18A1, APOLD1, ARHGEF26, ASB7, ASH1L, ATAD2B, ATAD5, BPNT2, BRIP1, C10orf88, C1orf56, CASD1, CASP8AP2, CCDC9, CENPO, COMMD8, CPSF7, CYB5R4, DOCK1, DONSON,
DSG2, DYSF, ERN2, F3, FAM168B, GAN, GINS4, GTF2I, H2BC11, HELZ, HOOK1, HSPA1L, IFIT1, IL4R, ITPKB, KCNK12, KIAA0753, KIF13A, KMT5A, KRT31, LGR4, LINS1, LSM14B, MAGEF1, MAP3K20,
MED23, MEIS1, MEIS2, MFSD11, NEK4, NHEJ1, NPL, NUP62CL, OR7E156P, OSGEPL1, PGGT1B, PIK3C2B, PJA2, PLA2G3, PPM1E, PRR14L, PTK6, PUS7L, QPCT, RHPN1-AS1, RWDD3, S100A2, SACS, SAYSD1, SCYL2,
SLC25A21, SLC26A2, SLC30A1, SLC35A5, STAU2, SUCLA2, SUZ12P1, TAF1A, TGDS, TPST1, TRAIP, TSGA10, WDR25, XRCC2, ZBTB10, ZBTB39, ZNF280D, ZNF302, ZNF492, ZNF652, ZNF767P, ZSCAN31

Gene set: nystatin-4807
